# BRD-K44100512_KIN001-043_BT20_24_h_0.04_um

Organism: Homo sapiens
Source: Harmonizome dataset LINCS L1000 CMAP Signatures of Differentially Expressed Genes for Small Molecules
Set type: small molecule perturbation
Association: gene-small molecule associations by differential expression of gene following small molecule perturbation
Measurement: gene expression by L1000 assay

Increased expression (56):
1060P11.3, AK4, AKR1C1, AKR1C2, AKR1C3, AREG, BAG2, BST2, CCL20, CD69, CDA, COA1, DHRS2, DKC1, DUSP5, DUSP6, ELOVL6, ESR1, FABP4, FAH, FOSL1, G0S2, GPX2, HBEGF, HOMER1,
HPGD, IER3, ITPR1, LAPTM4B, LIF, MAFF, MMP12, PAEP, PDGFC, PGK1, PHLDA1, PLEK2, PPARG, PPIF, PRKCH, RNF128, SLC14A1, SLC2A1, SLC2A3, SLC7A11, SORD, SPP1, TACSTD2, THBD, TMEM158,
TMX2, TPST2, TREM1, TSPAN7, VEGFA, ZNF91

Decreased expression (64):
- ALDH1A1 (aldehyde dehydrogenase 1 family member A1)
- ALDH2 (aldehyde dehydrogenase 2 family member)
- ARMCX1 (armadillo repeat containing X-linked 1)
- BEX1 (brain expressed X-linked 1)
- BLNK (B cell linker)
- CD40 (CD40 molecule)
- CDK19 (cyclin dependent kinase 19)
- CHGB (chromogranin B)
- COL1A2 (collagen type I alpha 2 chain)
- CRABP1 (cellular retinoic acid binding protein 1)
- CTBP2 (C-terminal binding protein 2)
- DAB2 (DAB adaptor protein 2)
- DKK3 (dickkopf Wnt signaling pathway inhibitor 3)
- DLK1 (delta like non-canonical Notch ligand 1)
- ERBB2 (erb-b2 receptor tyrosine kinase 2)
- FSTL1 (follistatin like 1)
- GATM (glycine amidinotransferase)
- GRB7 (growth factor receptor bound protein 7)
- GSTA1 (glutathione S-transferase alpha 1)
- GULP1 (GULP PTB domain containing engulfment adaptor 1)
- H2BC12 (H2B clustered histone 12)
- HMGCS1 (3-hydroxy-3-methylglutaryl-CoA synthase 1)
- HMGN3 (high mobility group nucleosomal binding domain 3)
- HSPA2 (heat shock protein family A (Hsp70) member 2)
- IFITM3 (interferon induced transmembrane protein 3)
- IFT57 (intraflagellar transport 57)
- IGFBP7 (insulin like growth factor binding protein 7)
- KCNJ16 (potassium inwardly rectifying channel subfamily J member 16)
- KCNJ2 (potassium inwardly rectifying channel subfamily J member 2)
- KLHDC2 (kelch domain containing 2)
- KRT14 (keratin 14)
- KRT5 (keratin 5)
- LMO2 (LIM domain only 2)
- NFIB (nuclear factor I B)
- PDCD4 (programmed cell death 4)
- PDGFD (platelet derived growth factor D)
- PEG10 (paternally expressed 10)
- PNMA8A (PNMA family member 8A)
- PRKAR2B (protein kinase cAMP-dependent type II regulatory subunit beta)
- PSIP1 (PC4 and SRSF1 interacting protein 1)
- RGS5 (regulator of G protein signaling 5)
- SCGB1D2 (secretoglobin family 1D member 2)
- SCGB2A1 (secretoglobin family 2A member 1)
- SGCB (sarcoglycan beta)
- SGCE (sarcoglycan epsilon)
- SGK1 (serum/glucocorticoid regulated kinase 1)
- SLC2A10 (solute carrier family 2 member 10)
- SNAP25 (synaptosome associated protein 25)
- SOX11 (SRY-box transcription factor 11)
- SPARC (secreted protein acidic and cysteine rich)
- TFAP2B (transcription factor AP-2 beta)
- TFPI2 (tissue factor pathway inhibitor 2)
- TMSB15B (thymosin beta 15B)
- TNFSF10 (TNF superfamily member 10)
- TPM2 (tropomyosin 2)
- TPPP3 (tubulin polymerization promoting protein family member 3)
- TSC22D3 (TSC22 domain family member 3)
- TUBA1A (tubulin alpha 1a)
- TWIST1 (twist family bHLH transcription factor 1)
- UCHL1 (ubiquitin C-terminal hydrolase L1)
- VIM (vimentin)
- VTCN1 (V-set domain containing T cell activation inhibitor 1)
- XIST (X inactive specific transcript)
- ZFP36L2 (ZFP36 like 2 zinc finger CCCH-type)
